Gene list: Homoharringtonine_NCI-H2347
Species: Homo sapiens
Database: Harmonizome dataset Tahoe Therapeutics Tahoe 100M Perturbation Atlas
Description: Homoharringtonine perturbation in NCI-H2347 cell line (Tahoe Therapeutics)
Set type: drug perturbation
Association: gene-drug perturbation associations by differential expression of gene following drug perturbation
Measurement: gene expression by RNA-seq

Increased expression (100):
DSPP, AHNAK, SQSTM1, IFIT3, MDM2, BHLHE40, LAMB3, STEAP4, PPP1R15A, STAT1, ADM, PARP14, DDX60, NAMPT, ZBTB10, PLEC, RAP2B, ISG15, BDP1, SOX4, HNRNPU, PRRC2C, DST, ERRFI1, MCL1,
FHIT, ARHGAP5, RNF213, WSB1, SAMD9, IFIT2, G0S2, RAD51B, H3-3B, GOLGB1, IFI16, TIPARP, ENO1, BIRC3, KLF6, RND3, KTN1, CENPF, MACC1, ADAR, ARRDC3, TRIP11, HDAC9, HIVEP2, PCLO,
NALF1, CTNNB1, DTNA, GBE1, PHF3, EIF2AK2, PGBD5, CD47, DTX3L, GPCPD1, IGFBP3, ANKRD12, MX1, IMMP2L, AFF4, ITGA2, VEGFA, RIGI, BBX, OAS2, PLOD2, IL6ST, PLIN2, ABL2, DUSP6,
H1-0, TUFT1, CEP350, REST, WWC1, RYBP, RSF1, HYCC1, HIF1A, AHR, CRYBG3, DYNC1H1, APOL6, EIF1, FBXO32, AHNAK2, BNIP3, LNPEP, RNF19A, ABTB2, UPP1, ZC3H12C, XPO1, MIDEAS, KRT19

Decreased expression (100):
- HSPA5 (heat shock protein family A (Hsp70) member 5)
- ASPH (aspartate beta-hydroxylase)
- HSP90B1 (heat shock protein 90 beta family member 1)
- PTMA (prothymosin alpha)
- FN1 (fibronectin 1)
- TMSB10 (thymosin beta 10)
- FNDC3B (fibronectin type III domain containing 3B)
- LIMCH1 (LIM and calponin homology domains 1)
- TM4SF1 (transmembrane 4 L six family member 1)
- ACTG1 (actin gamma 1)
- MBOAT2 (membrane bound glycerophospholipid O-acyltransferase 2)
- CALU (calumenin)
- COPA (coat protein complex I subunit alpha)
- TSC22D2 (TSC22 domain family member 2)
- GAPDH (glyceraldehyde-3-phosphate dehydrogenase)
- MARCHF6 (membrane associated ring-CH-type finger 6)
- POTEF (POTE ankyrin domain family member F)
- GFPT1 (glutamine--fructose-6-phosphate transaminase 1)
- TPT1 (tumor protein, translationally-controlled 1)
- ITCH (itchy E3 ubiquitin protein ligase)
- FTL (ferritin light chain)
- NPEPPS (aminopeptidase puromycin sensitive)
- ZFAND3 (zinc finger AN1-type containing 3)
- S100A6 (S100 calcium binding protein A6)
- GNAS (GNAS complex locus)
- SEC24D (SEC24 homolog D, COPII component)
- SEC23A (SEC23 homolog A, COPII component)
- STRN3 (striatin 3)
- TMEM263 (transmembrane protein 263)
- ALCAM (activated leukocyte cell adhesion molecule)
- TFG (trafficking from ER to golgi regulator)
- FAM3C (FAM3 metabolism regulating signaling molecule C)
- PABPC1 (poly(A) binding protein cytoplasmic 1)
- UBC (ubiquitin C)
- SCD (stearoyl-CoA desaturase)
- SH3KBP1 (SH3 domain containing kinase binding protein 1)
- PRRC1 (proline rich coiled-coil 1)
- SLC38A1 (solute carrier family 38 member 1)
- LMO7 (LIM domain 7)
- GARS1 (glycyl-tRNA synthetase 1)
- ACBD3 (acyl-CoA binding domain containing 3)
- RAB1A (RAB1A, member RAS oncogene family)
- SACK1A (scaffolding CK1 anchoring protein A)
- LMAN1 (lectin, mannose binding 1)
- ARID4B (AT-rich interaction domain 4B)
- EPCAM (epithelial cell adhesion molecule)
- AREG (amphiregulin)
- HSP90AB1 (heat shock protein 90 alpha family class B member 1)
- CNOT2 (CCR4-NOT transcription complex subunit 2)
- RNF145 (ring finger protein 145)
- ERO1A (endoplasmic reticulum oxidoreductase 1 alpha)
- LOC102724023 (glutamine amidotransferase class 1 domain containing 3B)
- SEC31A (SEC31 homolog A, COPII component)
- ATP1B1 (ATPase Na+/K+ transporting subunit beta 1)
- ITGB1 (integrin subunit beta 1)
- GOLGA4 (golgin A4)
- SMURF2 (SMAD specific E3 ubiquitin protein ligase 2)
- ARHGAP29 (Rho GTPase activating protein 29)
- TOP2A (DNA topoisomerase II alpha)
- CALR (calreticulin)
- WASF2 (WASP family member 2)
- CCND1 (cyclin D1)
- MYO6 (myosin VI)
- TAF1D (TATA-box binding protein associated factor, RNA polymerase I subunit D)
- TTC3 (tetratricopeptide repeat domain 3)
- SMURF1 (SMAD specific E3 ubiquitin protein ligase 1)
- GPRC5A (G protein-coupled receptor class C group 5 member A)
- PTPN12 (protein tyrosine phosphatase non-receptor type 12)
- RCOR1 (REST corepressor 1)
- KMT2C (lysine methyltransferase 2C)
- CD109 (CD109 molecule)
- GRB10 (growth factor receptor bound protein 10)
- UBE2H (ubiquitin conjugating enzyme E2 H)
- EGR1 (early growth response 1)
- FUT8 (fucosyltransferase 8)
- CLINT1 (clathrin interactor 1)
- DYRK1A (dual specificity tyrosine phosphorylation regulated kinase 1A)
- ARF1 (ARF GTPase 1)
- F3 (coagulation factor III, tissue factor)
- KLF10 (KLF transcription factor 10)
- MXD1 (MAX dimerization protein 1)
- HDLBP (high density lipoprotein binding protein)
- B4GALT5 (beta-1,4-galactosyltransferase 5)
- PDLIM5 (PDZ and LIM domain 5)
- TMEM39A (transmembrane protein 39A)
- G2E3 (G2/M-phase specific E3 ubiquitin protein ligase)
- COPB1 (coat protein complex I subunit beta 1)
- CDC50A (cell division cycle 50 P4-ATPase accessory subunit A)
- RBM39 (RNA binding motif protein 39)
- SETD5 (SET domain containing 5)
- COPB2 (coat protein complex I subunit beta 2)
- PIK3C2A (phosphatidylinositol-4-phosphate 3-kinase catalytic subunit type 2 alpha)
- HMGA1 (high mobility group AT-hook 1)
- BASP1 (brain abundant membrane attached signal protein 1)
- ARL6IP1 (ARL6 interacting reticulophagy regulator 1)
- CCNI (cyclin I)
- PTK2 (protein tyrosine kinase 2)
- MMAB (metabolism of cobalamin associated B)
- TOP1 (DNA topoisomerase I)
- GPBP1 (GC-rich promoter binding protein 1)
